# Epirubicin (hydrochloride)_A-427

Organism: Homo sapiens
Source: Harmonizome dataset Tahoe Therapeutics Tahoe 100M Perturbation Atlas
Set type: drug perturbation
Association: gene-drug perturbation associations by differential expression of gene following drug perturbation
Measurement: gene expression by RNA-seq

Epirubicin (hydrochloride) perturbation in A-427 cell line (Tahoe Therapeutics)

Increased expression (100):
- RPS2 (ribosomal protein S2)
- RPS12 (ribosomal protein S12)
- TUBA1B (tubulin alpha 1b)
- EEF1A1 (eukaryotic translation elongation factor 1 alpha 1)
- RPL37A (ribosomal protein L37a)
- TPM3 (tropomyosin 3)
- HSPA8 (heat shock protein family A (Hsp70) member 8)
- RPL4 (ribosomal protein L4)
- FTH1 (ferritin heavy chain 1)
- TPI1 (triosephosphate isomerase 1)
- RPS3 (ribosomal protein S3)
- FNDC3B (fibronectin type III domain containing 3B)
- RPS17 (ribosomal protein S17)
- MKI67 (marker of proliferation Ki-67)
- ASPH (aspartate beta-hydroxylase)
- MDM2 (MDM2 proto-oncogene)
- EEF1G (eukaryotic translation elongation factor 1 gamma)
- EEF2 (eukaryotic translation elongation factor 2)
- YBX3 (Y-box binding protein 3)
- TUBA1C (tubulin alpha 1c)
- CALM2 (calmodulin 2)
- MACF1 (microtubule actin crosslinking factor 1)
- FLNA (filamin A)
- EIF4G1 (eukaryotic translation initiation factor 4 gamma 1)
- HNRNPA1 (heterogeneous nuclear ribonucleoprotein A1)
- HELLS (helicase, lymphoid specific)
- RPL21 (ribosomal protein L21)
- EIF4H (eukaryotic translation initiation factor 4H)
- SERPINB2 (serpin family B member 2)
- PUM1 (pumilio RNA binding family member 1)
- HMGA2 (high mobility group AT-hook 2)
- NPM1 (nucleophosmin 1)
- HMGN2 (high mobility group nucleosomal binding domain 2)
- EIF3A (eukaryotic translation initiation factor 3 subunit A)
- WDR43 (WD repeat domain 43)
- SRRM2 (serine/arginine repetitive matrix 2)
- RPS6 (ribosomal protein S6)
- PGAM4 (phosphoglycerate mutase family member 4)
- CBX5 (chromobox 5)
- PRDX1 (peroxiredoxin 1)
- HADHA (hydroxyacyl-CoA dehydrogenase trifunctional multienzyme complex subunit alpha)
- HSP90AB1 (heat shock protein 90 alpha family class B member 1)
- RPS7 (ribosomal protein S7)
- DNAJC5 (DnaJ heat shock protein family (Hsp40) member C5)
- ANKRD11 (ankyrin repeat domain 11)
- YWHAQ (tyrosine 3-monooxygenase/tryptophan 5-monooxygenase activation protein theta)
- RPL26 (ribosomal protein L26)
- CCNL1 (cyclin L1)
- E2F7 (E2F transcription factor 7)
- RPL18 (ribosomal protein L18)
- DIAPH3 (diaphanous related formin 3)
- EPB41L2 (erythrocyte membrane protein band 4.1 like 2)
- NCOR2 (nuclear receptor corepressor 2)
- PCBP2 (poly(rC) binding protein 2)
- NAP1L1 (nucleosome assembly protein 1 like 1)
- SLC25A3 (solute carrier family 25 member 3)
- BCLAF1 (BCL2 associated transcription factor 1)
- SET (SET nuclear proto-oncogene)
- SRPK2 (SRSF protein kinase 2)
- DERA (deoxyribose-phosphate aldolase)
- DHFR (dihydrofolate reductase)
- STARD4 (StAR related lipid transfer domain containing 4)
- NFE2L1 (NFE2 like bZIP transcription factor 1)
- KIF1C (kinesin family member 1C)
- TMEM181 (transmembrane protein 181)
- AP2M1 (adaptor related protein complex 2 subunit mu 1)
- RPLP2 (ribosomal protein lateral stalk subunit P2)
- TOP2A (DNA topoisomerase II alpha)
- TMA7 (translation machinery associated 7 homolog)
- POLH (DNA polymerase eta)
- SMC1A (structural maintenance of chromosomes 1A)
- CIP2A (cellular inhibitor of PP2A)
- DOCK1 (dedicator of cytokinesis 1)
- FGFR1 (fibroblast growth factor receptor 1)
- TRAPPC9 (trafficking protein particle complex subunit 9)
- PDIA4 (protein disulfide isomerase family A member 4)
- TOPBP1 (DNA topoisomerase II binding protein 1)
- RPL5 (ribosomal protein L5)
- RPS19 (ribosomal protein S19)
- BZW1 (basic leucine zipper and W2 domains 1)
- LEMD3 (LEM domain containing 3)
- RPS3A (ribosomal protein S3A)
- PLPP1 (phospholipid phosphatase 1)
- KMT2D (lysine methyltransferase 2D)
- SLC39A11 (solute carrier family 39 member 11)
- GSE1 (Gse1 coiled-coil protein)
- RPL7A (ribosomal protein L7a)
- RPL27 (ribosomal protein L27)
- AGRN (agrin)
- MARCHF4 (membrane associated ring-CH-type finger 4)
- TLN1 (talin 1)
- BNIP3 (BCL2 interacting protein 3)
- DOCK3 (dedicator of cytokinesis 3)
- TIAM1 (TIAM Rac1 associated GEF 1)
- SIPA1L1 (signal induced proliferation associated 1 like 1)
- TAF3 (TATA-box binding protein associated factor 3)
- XPC (XPC complex subunit, DNA damage recognition and repair factor)
- SERF2 (small EDRK-rich factor 2)
- TIGAR (TP53 induced glycolysis regulatory phosphatase)
- HDGF (heparin binding growth factor)

Decreased expression (100):
AREG VIM SEMA3A SLC2A3 MMP12 NLGN1 GAPDH ROBO2 ANKRD12 SLC38A2 BIRC3 MYL12B USP34 ITGB1 TENM3 PDE4D ERO1A MGAT4C BIRC6 TXNRD1 ANXA1 ALDH1A1 DKK1 HSPD1 JMJD1C
ERRFI1 CXADR HSP90AA1 FTL CUBN LRRTM4 RPL35A RPL23 IFIH1 NF1 HNRNPA2B1 PCDH7 LMO7 ZNF217 NDUFV2 TMSB10 SCD VMP1 CPOX ZBTB20 FBXO11 TBL1XR1 PTGES3 PGK1 CCND1
HSPB1 SETD5 KPNB1 DST SEMA3C PCNP HMGA1 IGF2BP3 LDHA EIF4A2 NR2F1 ERBB4 CCT4 ARB2A P4HA1 FXR1 NIPBL HSPA5 TPT1 ZNF804A GJA1 SYT1 MYL12A TMEM131 LRBA
EHBP1 HSPA9 GFPT1 ACTR2 NFAT5 RPL19 CCT6A HDAC9 S100A6 CSNK1A1 TMEM41B RAB1A UBC ADGRG6 KDM3A TAOK1 CDK6 KMT2E BPTF MED13L HNRNPU RAD21 POTEF PRKDC PUM2
